Organism: Homo sapiens
Source: Enrichr library LINCS L1000 Chem Pert
Set type: genes differentially expressed after treatment with a drug or compound
Resource: https://clue.io/

Up-regulated or higher (26):
RASA1, CCL5, CDC14B, ATP5F1D, SIGLEC8, DCAF11, CAPN10, SMNDC1, BIRC3, IGKC, SHTN1, AP2S1, CETN2, NFIB, CCND2, GPER1, KCNK5, EHMT1, HOMER2, TM4SF1, SCYL3, GUF1, CACNG5, AGK, DYRK2,
NPHP4

Down-regulated or lower (17):
- ALDH9A1 (aldehyde dehydrogenase 9 family member A1)
- MTCL1 (microtubule crosslinking factor 1)
- CCND3 (cyclin D3)
- BSPRY (B-box and SPRY domain containing)
- KXD1 (KxDL motif containing 1)
- DCAF7 (DDB1 and CUL4 associated factor 7)
- WASHC3 (WASH complex subunit 3)
- ALDOA (aldolase, fructose-bisphosphate A)
- C3 (complement C3)
- CNIH1 (cornichon family member 1)
- TUBB6 (tubulin beta 6 class V)
- ZNF586 (zinc finger protein 586)
- RFC2 (replication factor C subunit 2)
- KLHL21 (kelch like family member 21)
- PRDM1 (PR/SET domain 1)
- TAF7L (TATA-box binding protein associated factor 7 like)
- CYLD (CYLD lysine 63 deubiquitinase)

Gene set: CPC014 MCF7 6H-hy-13001-10.0
